Organism: Homo sapiens
Source: Harmonizome dataset LINCS L1000 CMAP CRISPR Knockout Consensus Signatures
Set type: gene perturbation
Association: gene-gene associations by differential expression of gene A following perturbation of gene B
Measurement: gene expression by L1000 assay

Increased expression (250):
ADO, RNF167, CYP1B1, XIC, SMC1A, WFDC2, TNFSF10, TFPI2, COG7, EGR2, CYP4B1, BPHL, ALDH5A1, FIS1, GPM6B, GPRC5A, SLC39A8, IMPDH2, PRKCA, AQP9, BHLHE41, CLEC11A, SNHG32, GREB1, TRAPPC3,
ZNF395, PHLDA1, NRBF2, MSMB, TMC5, NVL, DDX11, ADD3, WT1, LTF, LAMP3, TGM2, ATXN1, NPIPB3, LMO2, CCL4, MUC16, PODXL, PTN, CX3CR1, AHCY, GABRP, PAPSS2, LAT2, GRB7,
OXTR, RARRES1, GPR137B, TMEM255A, CSRP2, CD81, PLAAT4, SCGB1A1, BAMBI, DAXX, PDE4B, PUDP, HLA-DQA1, COBL, ALDH1A3, RGS4, CCL5, XPNPEP1, ANO1, GSDME, TIMP1, SRGN, CDK14, ANXA1, CYP2B6,
TARP, C1orf54, EYA2, BASP1, ACSF2, TARBP1, TACSTD2, TCTA, PTGES, SLC1A1, SORL1, TRAPPC2, KMO, ESR1, ALDH3B1, ITGAM, MUC5B, GSTP1, CSTF2T, NKG7, CNOT4, CST7, COCH, ARHGDIB, SLPI,
MLPH, PDLIM1, PSMB8, PPM1H, HNMT, NCKAP1L, SEMA5A, PTHLH, SHCBP1, SMARCD2, NEFH, DNAJC7, BPGM, SYBU, UFC1, ANKRD13C-DT, GPRC5B, PRPF4, TFCP2, CHI3L2, ALCAM, CLDN10, SERPINB9, TFPT, OFD1,
SLC5A6, CFDP1, ARL3, SMS, NCF2, DAZAP2, BPIFA1, DCAF7, NR2F2, RASSF2, MMP10, BTK, ZNF267, DEGS1, AMACR, MNAT1, GOLM1, NUDT4, NKX2-1, UBE2J1, ABCG2, ACOX2, ACP5, HS3ST1, TNFAIP3,
STEAP1, LGALS3, PADI2, TOMM20, IFI27, GPC4, VEGFA, TPST2, OAT, EGFL6, SCGB2A1, PCDH9, PLAUR, RPS26, CEP15, ACTA2, PLCG2, MSLN, SASH3, RUNX3, ALOX5AP, PAK1, IFITM1, SLC6A14, ITGA4,
SLC22A4, DIO1, ASRGL1, NTS, KCNN2, ATP5MJ, LTA4H, AP2B1, KLHL27, NME5, AZIN1, GSPT2, EHD3, KLRK1, LAMC2, VPREB1, CSPG5, IGBP1, NIP7, TNFRSF10B, FXYD5, SLC1A5, CDH3, ALOX15, KRT81,
STK17A, TREM1, CCDC81, LCP1, OPN3, DNAJB9, PLP2, COX15, NKX3-1, ALDH1A2, PNMA8A, RGCC, GRAMD1C, PNPLA4, EDNRA, ARPC1B, KLRC3, CHST11, UROS, IGLL1, ZNF227, GLIPR1, FOXC1, SGMS1, NANS,
MAGI2, SLC16A4, SEMA3A, TRIB2, GABPB1, GLUL, GANAB, ARHGAP26, ADRA2A, KRT7, GMPR2, VLDLR, IDI1, ST6GAL1, FBP1, TGFB2, NEBL, GDI2, METRN, VAMP8, ANXA11, TFF1, RGS10, TAPBP, CLEC2D

Decreased expression (248):
HSPB1 MAP7 PLA2G2A AKR1B10 CXCL14 KDM5D AKR1C3 AKR1C2 DNAJA3 AKR1C1 PERP RPS4Y1 CD36 SCGN GPX3 PMP22 RHOBTB3 DHRS2 SFN EIF1AY MAGEA3 SERPINB5 IGFBP5 LMO3 HSPB8
SLC38A1 HS2ST1 LYZ PLIN1 ITGA6 KRT16 NRCAM HEBP2 ASPH SPRR1B FABP4 KRT20 C1S SERPING1 DYNLL1 MIR22HG AMDHD2 TM4SF1 FHL1 NEAT1 PGGHG PHACTR2 ACKR3 CDK2AP1 PCK1
LGALS4 ADM MMP2 AURKB TSPAN13 CLCA1 CTSZ ATP2A3 CADM1 S100A8 GPX2 FST IMPA2 TIMP3 PPL TPSAB1 MAN2A1 ADIPOQ SLC38A2 FASN ABCB6 POLR2D CIDEC GSTM3 SNX7
GNG11 TNFRSF25 CDK11A ASPN WTAP CST3 JUP SPRR1A REG1A ALDH1A1 CRIP2 SPINK4 CALML3 HOPX NNMT CA2 REXO2 DES CD163 KANK1 WSB1 FOXF1 ANGPT1 HSD17B2 C1R
CPB1 ABHD3 FBLN1 EIF5A MAPK6 CPA3 LPIN1 IL32 MYH11 PKP1 ELN DUSP1 MTCL1 KRT10 PCGF3 RTL8C EPHB6 CD164 THBS4 PLPP1 ADAMDEC1 ID1 KRAS CCNL2 MT1M
SLC25A14 CIDEA JAM3 ANGPTL2 SMPDL3A PRSS3 CPE CXCL9 APOA1 MTA1 DNM1L SCD5 REG1B COMP MGAT4B SREBF1 PRKAR2B HES1 SLURP1 LYPD3 DCT TUFT1 SPINK2 SLIT2 BTBD3
L1CAM EIF4G1 CREB1 LSS BEX3 KCTD5 ATP2B1 KRT6B TXNIP TENT5A CILP KRT1 FBLN2 PAX6 DDX3Y FABP1 SOWAHC EPS8L2 F2RL1 RETSAT DSTN SIK1 MAEA PLBD1 PLS3
DDR2 SSBP2 KRT2 SPINK5 KRT6A AGPAT2 ETS2 STAP2 MFAP5 TMEM14A ADH1B CHGA ZEB1 REV3L MEP1A SVEP1 GDPD3 CTDSP2 SLCO4A1 CD9 HDC MDFIC H1-0 RTN4 SLC39A14
ABCC1 APOB TNNI2 SCARB2 NINJ2 SDF4 PAFAH1B1 TGFBR2 MYLK AEBP1 SPSB3 TMEM165 ACTC1 PTP4A3 CCNG2 PMM2 FGFBP1 ADSL CROCCP2 MEN1 PRELID3B THOC6 CXADR KRT8 FCER1A
P3H2 CLEC3B GREM1 CAPRIN2 CXCL10 CA4 UGT2B17 FGFR3 WASHC5 LGR4 TBX3 MUC2 BMP2 MALL GATA2 EMP1 VCAM1 MYC TSPAN7 LOX HACL2 MBOAT7 CERK

Gene set: ACSM5
acyl-CoA synthetase medium-chain family member 5.  (NCBI Entrez Gene Database, 54988)
Link: https://ncbi.nlm.nih.gov/gene/54988
